cisplatin homo sapiens gds3910 chdir
Homo sapiens, Enrichr library Drug Perturbations from GEO 2014

Study: GDS3910
Set type: genes differentially expressed after treatment with a drug or compound
Resource: http://www.ncbi.nlm.nih.gov/geo/

Up-regulated or higher (1542):
FEN1, BCLAF1, PYCR2, SNRNP27, PMF1, ID2, AI458208, WHAMM, RPL6, NUBP2, CMBL, PPIH, CHCHD10, PFN1, TMEM219, CCNI, NOP16, INAFM1, TPM4, PRKAB2, TIMM10B, FILIP1L, PLIN2, PSMC3IP, FAM241B,
C1orf52, CUEDC2, TES, KIAA1191, NUDT17, CACYBP, RPS20, NSUN5P1, DNAJB4, MTX3, WRNIP1, ABCA5, COQ10B, AW582267, LAP3, DCAKD, PLEKHJ1, TAF10, NOP56, KLHL42, SDHD, HOXC6, ZC3H8, SPATA2L, AI681581,
MON1B, CIAO2B, MGP, COMMD3, CBLL1, RECQL, BRPF1, STRA13, PET117, CCDC137, HOOK2, SLU7, CALM1, MUCL1, ARLN, MRPL9, HGH1, RNF6, NUDT16, C1orf35, HSBP1, NPM3, NIFK, TUBB4B, DDX39B,
RPF1, FANCD2, CDC50B, AK2, SRSF2, NPIPA1, JPT1, SON, MAT2B, NACA4P, ATP6V1F, TMED4, CLDN4, ODC1, GNAS, SELENOS, RTL10, CSTA, IMMP1L, RAB32, SEZ6L2, MRPL33, RNF146, AW300612, LOC100506100,
DDX56, PVT1, ARF6, LUC7L, ATP6V0E1, IFT20, KLHL28, ARL17A, ID2B, CCT6A2P, RPL35A, COTL1, STMN1, MEPCE, TRIM39-RPP21, SMDT1, PRMT5, CYB5A, BRD2, CDKN1C, UBQLN2, TSSC4, RPL18, PTP4A1, PEBP1,
P4HTM, SIRT3, EBNA1BP2, CUX1, PLPP5, THAP10, ZNF337, MIS18A, 235274_AT, C18ORF21, RBM4, TMEM54, RPL38, SDF4, PARP6, NPNT, ARF3, JUNB, NXF1, DNTTIP2, KDELR1, PHF5A, CD99, MT-ND6, NOB1,
TTC14, CCND3, BE856302, NUP43, TMEM14B, COPZ1, PVR, MRI1, PNN, HINT3, MAIP1, CCDC59, OTUD1, NEAT1, CYB561D1, EIF2S1, RPL7A, GM2A, COG4, RCHY1, MAP1LC3B, AI809760, LRRC41, TMEM80, SPANXB1,
MARVELD3, SCPEP1, SRM, SLC25A38, SCP2, DPY19L3, UXT, SELENBP1, SERINC4, FAM89B, RHOC, TOMM40, DHFR, SPANXC, CAMK2N1, W26593, TARBP2, TUBB2A, DPP7, SRSF7, IFNGR1, NOLC1, IDS, SUGT1, PEA15,
BRF2, 78047_S_AT, COMT, RBM18, LOC284801, DYNLL2, BLOC1S1, TMEM128, DMAC2, ZNF408, THEM6, RBM14, METTL13, COMMD6, PTRHD1, TTC3, DERL1, SCML2, CHMP4A, GPN3, SLC35B2, UFM1, ITPA, PKMYT1, PYGL,
NKAP, ASPHD1, MTCH1, PIGH, H3C10, LOC729680, CAPS, NOP2, ARMCX6, PLOD3, AI367357, PON2, GOLT1B, TPRN, HMGB3, 232218_AT, H3-3B, SNHG12, PET100, HES6, RPL22, MAP3K13, MED19, ZIC2, PCNT,
ATF3, TMEM97, CRTAP, DYNLT1, BSPRY, NXT1, SERP1, 228541_X_AT, TPGS2, LOC439911, ZNF22, LOC100505761, DUX1, MEST, UPK3B, POLG, DDX20, ACOT4, CSRP1, OLFM1, LY6E, MB, CKS1B, MPG, SPATA20,
NIPSNAP1, PPIL3, HPS3, PMS2P1, DHRS4L2, PIP4K2C, CFAP68, NUB1, BF954306, AV726646, SFN, AW138815, AI457965, NDUFB8, MPC2, GPAA1, TMED1, DTX3L, POLD2, ZNF622, MOSPD1, CD151, PMS2P6, PTOV1, VPS45,
HUWE1, ARL2, PRDX2, POLR2C, TMEM208, FEM1B, C6orf89, PITHD1, PJA1, DSP, GLUL, AASDHPPT, VCPKMT, TSR1, TMA7, KCTD15, KLF10, MSX1, HSPA1B, C1orf115, HAVCR1P1, FKBP15, C3orf38, MZF1, SREK1,
RPS3A, CAP1, SMTN, PRMT2, 206936_X_AT, WTAP, BCS1L, BACC1, AA725362, H2AC17, ANAPC15, CDKN1A, PPFIBP1, TMEM52, NCKIPSD, 242300_AT, GADD45A, SESN1, RPL7L1, TEX261, ZBTB33, AI580142, PABPC4, NDUFA6, GATD1,
GRPEL2, SULT1A1, ATP5F1D, NOSIP, IER5L, CEP57, RNPEP, SRSF11, NCOA4, UBR4, CIART, BIRC5, RPS6KA4, API5, TP53TG1, IMP3, ATG12, MPZL2, RPL5, NPM1, MIF4GD, PPCS, SYNE2, LETMD1, TRIAP1,
CCNE2, PRXL2B, MAGEH1, CEBPD, MT-CO1, HOXA10, RIOK2, HES1, PTTG3P, NPIPB5, RPS8, SETD9, NUDT5, RPL27A, CTSV, ATP6V0C, ICMT, UROD, ARF4, LACC1, PLP2, NUDT16L1, GLS, THUMPD1, NABP2,
MKKS, DCTN3, EIF1, IER2, NDUFB6, NDUFA8, HOXB7, CIZ1, INTS11, NPRL2, KCTD13, TRMT5, DUSP14, GTF3C4, SUMO2, ZFP36L1, SF3A2, ARMCX1, MYCBP, MCTS1, CRYZ, GSS, TSC1, ZFAND2A, HTATIP2,
PURA, TRMT10C, RPUSD3, EXOSC6, RBIS, GAL, TPI1, HCCS, GPRC5C, NRARP, LYRM1, T89044, MRPL52, NSFL1C, DYNLT3, MAZ, AKIP1, RPS16, MUC1, ALG2, MAGED1, VPS35, HSPA5, LINC00623, FAM199X,
CPSF6, PRKDC, TENT5C, CRIPT, ACYP1, RP9, MED28, NDUFB11, BRMS1, BE965311, PSMD12, SNAPC5, DPH3, SLC10A3, AJ227860, XPC, RNASEH2C, UPF3B, PSME2, MRPL18, RUSC1, CACNG5, RPL39, G6PD, NCBP2,
CEBPA, GFUS, FBXO22, 242140_AT, MAGOH, TPRG1L, TMEM183A, EIF2B2, CCDC51, PIR, H2AJ, CYB5D1, SBDSP1, DNAJA2, DNAJB1, CISD2, RPP25, TMEM106C, CTSF, PTRH2, BNIP3, DHRS12, PTGR1, NMB, SRRT,
C11orf52, WASHC1, PGLS, ETFB, NUCKS1, SLC35A2, H1-10-AS1, SAT1, COQ4, PCBD1, LOC100506098, TTC9C, ASNSD1, ZPR1, PDRG1, LOC100129129, SCARNA15, CHERP, TMEM231, PHF1, ESRP2, C11orf68, LOC100128822, PDE4DIP, BZW1,
EMC10, AGRN, CCN5, JUP, LGALS8, OS9, RAB13, ZBED11, ST20, BE893995, FKBP4, 217379_AT, JPT2, C19orf33, RBM22, LOC399491, CHCHD7, POLR1H, ORAI3, PPT1, RPA2, TMEM59, CNOT6L, TIMM17A, DCLRE1B,
RPS19BP1, H4C11, MRPL50, TRNT1, CD2BP2, PFKM, PNPO, HIRIP3, PRKAR1A, WBP2, ERN1, GLA, AU159357, RASSF7, NUP107, KDELR2, EEFSEC, ETS2, NDUFA11, DMTF1, OVOL1, CAMLG, HMGB1, MANBAL, PIN1,
MAD2L1BP, CCT6A, STOM, POFUT2, MAF1, RBBP6, LHX6, ZNF445, LOC654433, CCN2, AZI2, COX7A2, ALDH3B2, RAB1B, HNRNPA0, PPIA, C14orf119, SLC25A4, SRRM1, C11ORF48, S100A7A, CYP1A1, TOMM20, AI915827, NAP1L1,
TBX2, NR4A2, RNF113A, SETMAR, BF691045, CIAO1, ADM, CNOT8, ANXA9, SLC12A6, POLR2L, H2AC25, MT-ATP6, SORBS3, PHLDA3, DXO, MAFB, TRIM7, LOC100507246, MDK, SUB1, DNAJB9, YRDC, RSRP1, OTUB1,
KTN1, THAP9-AS1, C12orf75, SF3B3, 217363_X_AT, ARMCX2, GOT2, MNX1, FREM2, KRTCAP2, NTAN1, COPS9, BTG2, DBR1, POLR2A, ANKRA2, ZNF263, LMNA, REEP6, RBM17, TMEM256, ATP6V0E2, ST13, PTK6, PEDS1-UBE2V1,
MGAT4B, CTSB, RPL37, NT5C3B, PCSK1N, COX6A1, PPDPF, SLC25A51, LTA4H, CST3, HEXIM1, PILRB, TXNL4B, RNF40, PEDS1, SCN1B, CD59, DHX30, TBCC, CRABP2, LOC100506365, PIN4, DCXR, CCNG1, RER1,
CALR, HARS2, PSTK, PYROXD2, SH3YL1, ARHGAP36, GABARAPL3, ESD, FLJ44342, SRD5A3, IFITM1, BCL10, MRPL32, SH3BGRL3, TIMMDC1, TERF2IP, C1orf50, SRA1, C1orf174, GTF3C6, OCIAD2, ABCE1, RPS15A, TCP1, ANXA4,
217347_AT, LOC113230, RABGGTB, FN1, C9orf78, ABRACL, RHOB, MOAP1, KLC2, AA861608, LOC338799, RNASEL, TSPAN31, MEA1, BCL7C, SLC39A4, ALDOA, HSD17B4, LOC100288099, CDK16, TXNDC9, DCTN2, RPS17, NADSYN1, TSTD1,
BEX5, OXSM, TMEM161A, DPH5, FBXO3, NSA2, RECK, SKIC3, RGL2, HSPA2, TSEN54, NDUFAF4, NXT2, MYNN, KRT10, TNIP2, G6PC3, ATPAF1, AAMP, DEF8, RSRC2, C6orf52, RTCB, LOC100507315, LOC100288781,
MRPL4, NRDC, MPZL1, ENC1, MLF2, ARGLU1, RPP40, C5orf24, SYNCRIP, COPG1, RPL7, ZMAT2, S100A6, DYRK2, MBD1, ZNF468, ARHGDIA, NUP58, LINC00662, DRAM2, RGS2, CDC42SE1, OSGIN1, PPP1R11, PSMC4,
COA3, AW974657, AP2M1, TRA2A, SF3B4, MRPL49, LYSMD2, C1orf53, GRPEL1, PRR14L, TMEM101, GCLM, GORAB, AP1S2, HADHB, WDR12, CARHSP1, UTP14A, DERL2, CFAP36, LOC158960, EEF1A1P9, AHNAK, RTL6, HMGA1,
FKBP1A, IPO4, RBM39, SEC11C, METTL26, YDJC, INTS15, POGLUT1, APLP2, COPE, IRF7, PSMD3, SELENOK, ATP5MJ, MRPS18C, ZNG1F, EIF4A2, LAMP2, GEMIN4, MRPS25, FH, RUSF1, GOLGB1, TRAPPC2, RPL37A,
SORD, SPTSSA, SCD, HOXA5, UBE2Q1, SLC5A3, CDK11A, ZNF574, CTTN, SUCLG2, AI624156, RAB25, CEP95, NDUFV2, SIRT7, SOX9, SNHG20, MRPL44, ZNF24, CKB, CRNDE, FANCI, SCAMP3, MIR22HG, SUMF2,
TAF6, UNC119B, RHBDD3, SGSM3, UTP23, ANKRD10, UBL5, CNKSR1, COMMD9, COA5, ABCA2, CALML4, BF112006, ALDH3A2, AI253196, PABPC3, KHDC4, NSUN5P2, TK1, CS, TRIB1, RSL1D1, LOC729570, REV3L, MAPK9,
CYP1B1, GADD45B, TOB1, WASHC3, NDUFB2, NUCLEOLIN, LOC153546, RPL23AP7, RELA, AFG2B, RSL24D1, AHCY, PRPF38A, PCDHB2, NIP7, RSU1, SYF2, SAR1A, ILK, ARRDC3, METRN, HTATSF1, IRGQ, TSLIG2, POLR2H,
BSG, MRPL35, LOC100507197, RETSAT, SSB, ITGB4, ZNF213, R3HCC1, FLOT1, UQCRC1, RASD1, SLC20A1, SRSF8, MAPKAPK5-AS1, 210230_AT, GDI1, MT-ND2, CENPN, NME4, LUC7L3, 214001_X_AT, DDRGK1, AW973803, ACADVL, AKR1C2,
DNLZ, LAGE3, YME1L1, HYPK, 230641_AT, PRPF39, 242139_S_AT, F12, LRATD2, TUBA1A, LOC100505759, SMARCE1, PM20D2, EEF1A1, ZHX1, COX7C, TMCO1, AGPAT1, MLEC, CENPU, GDF15, SERF2, TRAPPC8, FAM53C, HYI,
C12orf57, SUPT4H1, MDH2, ECI1, COQ2, CACNG6, DUSP1, SERPINH1, AF113008, TAF15, EDF1, UQCRB, SIGMAR1, LOC100131607, DYNC1H1, YIPF3, RPS27L, PDK3, PNO1, GATAD1, CHMP3, CDK9, TP53, NMI, MRPL41,
SHMT2, CCN1, RABEP2, GINS2, NDUFA2, WRAP53, HPS6, ATP6AP1, DGCR8, AA526907, RAMAC, COX20, TENT5A, IRF1, GPATCH4, PPIF, NDUFA3, TYMS, TRIM28, ARL6IP5, TRIM13, PGK1, SNRNP25, HSPA13, SRD5A1,
CCNK, ARMCX3, ADPRM, TEX30, SCNM1, PIP4P1, SMG1, ZXDC, TRIM4, UBA1, MIMS2, GAS5, TMEM222, BANF1, SAP30L, MAFF, ARCN1, BOD1L1, CRNKL1, KGD4, GOLGA6L9, DDI2, LOC100508342, CCNL1, PDZD11,
YY1, CPSF1, HCFC1R1, GNPNAT1, AIF1L, GZF1, PDCD2, AA526970, POLE4, CYCS, HNRNPH1, MAPK1IP1L, CEP68, TIPARP, IRF2BP2, LOC100129361, FBXW5, C11orf58, CLTB, NENF, UCK1, SART1, PRELID3B, ASPM, PHLDA2,
SOX4, 239603_X_AT, CMC1, C15orf61, FXYD3, LOC100507328, LOC100129637, AIRIM, RBM8A, DEDD2, RIDA, FAM219B, RWDD1, AI191905, RP9P, NR4A1, ELK4, BAG6, IGBP1, APEH, ARSD, MPV17L2, EGR1, 241721_AT, BLOC1S2,
CDC5L, MYLIP, SOD2, AKAP17A, RPS21, GAR1, CDT1, ATP5IF1, RNF7, TBC1D9B, SPATA24, FZD7, SFPQ, PPID, DCAF6, LOC654342, IRX2, AP4B1, CCDC71L, QARS, NOAZFP, TNPO2, MDP1, VPS52, ZNF713,
EIF4B, REPIN1, RFK, ZNF281, SLC39A1, LMAN1, TFAM, ZCRB1, PIGF, RBM48, MSL1, NBPF11, NTPCR, TPM1, BE312027, PRKAB1, ARL3, RPAIN, YIF1B, GCOM1, PSMD10, HLA-C, TECR, OIP5-AS1, HLA-E,
SNRNP70, FUCA2, INHBC, ELOB, ZNF750, MARCKSL1, NDUFC2, AIMP2, INHBB, BAG1, NQO2, EIF4H, ATP5F1E, YIPF5, SPANXA2, 234807_X_AT, ERVH-6, FDXR, TST, RPS27A, SVIP, CEP78, KLF4, PEX39, TUSC2,
NOL8, MIEF1, IFRD1, SEC31A, H78106, ATMIN, ATP2A2, POLE3, VDAC3, CBX4, LSR, HVCN1, MORN2, PKD1P1, AI355441, DBI, SAP18, MSMO1, COLCA1, NUCB2, W60691, MRPL40, MYOF, TSC22D1, POLR3GL,
UBXN2B, AVPI1, PGRMC1, MIR1244-2, ZNF593, CHURC1, IP6K2, HMGN4, SPDEF, RBBP4, PRELID1, AJUBA, PXMP2, POLR1C, SERTAD1, CARD8-AS1, GCDH, POP4, NRM, R63837, TUSC3, RHBDD2, SELENOW, GLRX2, C1orf122,
FAM120AOS, YARS2, CHCHD5, COPS8, MAGED2, RPS7, ULBP2, NDUFB10, ANXA5, MACROD1, PMS2P5, MRS2, CGGBP1, 213813_X_AT, MED18, BBLN, BTG3, MTRF1L, E2F7, BE865517, SDR39U1, APRT, COL1A1, ENDOG, FAM50B,
ARL6IP4, AI139993, PRDM4, HLA-A, 1568853_AT, LAMTOR5, DPP3, SULT1A4, ISG15, RPL15, NOL7, ABCB6, SKIC8, RPS10P7, NSMCE3, 228650_AT, DGCR6L, BMI1, ACTR1B, CYB561A3, MSRB2, FOXD1, LOC100507619, PCNA, CLPB,
HOXC13, SGK1, POLR2I, HLA-G, GTF2A2, PAN2, CAPNS1, LSM1, PNISR, BTF3, GPX3, HIKESHI, MYL6B, SNRPE, SMG8, FAM3A, PFKL, SRPRB, NAB2, NOP58, HAUS3, INTS5, DDX5, RNF114, LRP10,
217249_X_AT, MT-CO2, FOLR1, POLR1D, H2AC6, SRP14, ORC6, NPEPL1, RALB, WASH3P, UFC1, MIB2, DUSP23, FKBP9, AV712413, MRPL51, GMNN, EIF1B, PMS1, PKM, HSPH1, STMN3, NDUFB3, RPS25, IFT25,
NBPF10, ATP5ME, SMIM3, PRSS23, TIMM21, RXYLT1, ZWINT, EIF5A, GSTK1, PYGB, RPL23AP32, SNHG11, DR1, EIF5, HGS, TLNRD1, PREB, LOC100507291, YPEL5, NARS1, FAM162A, SDE2, NFATC2IP, RNASEH1, AHCYL1,
FAM43A, SAC3D1, CLP1, HSP90AA1, PRKCSH, N34514, HADHA, MAN1B1-DT, RPL13, CIRBP, ABHD4, PCK2, AUP1, PHYH, APOD, AKR7A2, MRM2, CISD1, USP39, ZDHHC6, UBE2A, FLJ45445, PHB1, TMEM191A, H2AC8,
HSPA8, TAF9, GRHPR, LOC400099, ELP5, DECR2, CBR4, DPAGT1, NAP1L2, GXYLT1, MED30, PURB, SCOC, REXO2, DDOST, MYDGF, ITGB3BP, UQCR11, KIAA1143, POLR2K, AW269743, PROM2, SLC30A1, HLA-B, WDR45,
RAE1, INO80B, ACAA1, ADRM1, ZNF302, B2M, EIF4E2, 217313_AT, AA195485, HSD17B7, VMA22, CNPPD1, S100A11, CREG1, TNNT1, 220856_X_AT, PTPRO, TUBA3D, SNHG15, ABITRAM, TSC22D3, RBM42, SIX1, YBX3, ADO,
SLC50A1, ZNF75A, ECHDC1, SLC1A5, PMAIP1, LZTFL1, 216565_X_AT, S100A13, UBB, PHLDA1, GRN, ELOA, AIMP1, PSMD7, SPR, SRSF6, UBXN6, PELO, PDLIM1, LGMN, TP53RK, SGCB, ZNHIT1, HSPA6, BNIP3L,
PRPS2, SUMO3, TFDP1, AW005298, TCEAL3, RLIM, POLR1G, LPP, TSLIG1, MCRIP2, BOLA3, 216505_X_AT, GGH, BC042016, PPP2R5D, CALM3, JUN, TUBG1, ZNF581, CCAR1, NIPSNAP3A, RPS11, CMTR2, JMJD8, RPS27,
SLC25A1, AI435399, MYO1C, H3P6, MRPL58, 217604_AT, LOC100289641, ATP6V1D, LAMTOR3, SIX2, SDCBP, IGFBP2, KPNB1, ICAM3, GSTT1, GOLT1A, COASY, UQCRQ, CDCA5, FLII, RIT1, ATPAF2, TPT1, TXLNA, OPHN1,
DTYMK, CYSTM1, SNRNP48, AJ296370, ANAPC16, PNP, ZNF614, TAOK2, RRM1, TPMT, MED31, ITGAE, DDX41, SHISA2, MYD88, BC035780, TCERG1, GSKIP, SULT1A2, LOC100506676, HMG20B, FOS, FTSJ1, FKBP3, DYNLL1,
EI24, ARRDC4, CDADC1, CSTF2, CORO1B, CLTA, TIMM10, MYL12B, ZFAND5, MRPS30, SENP5, MCCC2, ARID1B, CEBPB, PLPBP, 217499_X_AT, ZNF444, CLDN12, TMEM14A, SOWAHC, BAG5, COX18, UBFD1, HSD17B8, EIF6,
DEDD, CTSH, ENOSF1, DNAJA1, SLC35A4, NUDT15, SELENOH, PIGW, F8A3, HNRNPA3, SUMO4, COMMD8, SELENOP, CCDC47, MTHFD1, H2AC11, ACOT1
